Gene set: MGS824 Murine age20wk low fat diet quad v gastroc GSE17576
Species: Mus musculus
Database: Enrichr library SysMyo Muscle Gene Sets
Study: GSE17576
Set type: genes differentially expressed in disease samples or models against controls
Resource: http://sys-myo.rhcloud.com/

Down-regulated or lower (161):
1700025G04Rik 5031439G07Rik A330094K24Rik Abcc1 Acot7 Acsl6 Actn2 Adamts5 Adgrl1 Adprhl1 Aldh1a2 Amhr2 Ampd3 Angptl7 Ankrd6 Anxa7 Arhgap24 Atp2a2 Atrnl1 Bdh1 Bmper Ca3 Cacng1 Cadm1 Cadm4
Camta1 Ccdc136 Ccl11 Cdkn2c Cobll1 Col11a2 Col8a1 Col9a1 Ctxn3 Cyfip2 Dennd5a Dipk1a Dnase1 Drp2 Dusp18 Eda2r Egln3 Eid1 Eid2 En1 Enox2 Epb41l4b Erbin Esrrg Fhl1
Fhl2 Fzd9 Gfer Ginm1 Gm15417 Gm15934 Golm1 Gsto1 Hes1 Hk2 Homer2 Hoxa11 Hoxa11os Hoxa13 Hoxd10 Hoxd8 Hoxd9 Hsd11b1 Inpp5a Itm2c Khdrbs3 Klhl29 Lbx1 Ldlrad3 Lmod2
Lrrc52 Mal Mgst1 Mpz Mss51 Musk Myl2 Myl4 Myom3 Myoz2 Ncmap Nek6 Nnt Ntmt2 Nuak1 Optn P3h2 Palmd Pcp4l1 Pdlim1 Peli2 Phf20l1 Pitpna Pkig Pla2g12a
Pla2g5 Plekha4 Plekho1 Pllp Popdc1 Ppargc1a Ppm1b Ppp1r3d Mbp Prss12 Prune2 Prx Psmg4 Pthlh Ptpn3 Pmp22 Rab11fip5 Rgs2 Rhbdl3 RP23-281H4.12 Rps14 Rps20 Scube2 Secisbp2l Serpinb6a
Shisa4 Sim2 Slc12a4 Slc15a5 Smpdl3b Smpx Smtnl1 Smtnl2 Smyd2 Snai3 Sorl1 Sostdc1 Spns2 Spock2 Svbp Syne1 Tagln Tdrp Tekt1 Thbs4 Tnnc1 Tnni1 Tnnt1 Tpbgl Tpm3
Tppp3 Ttc7b Uaca Uchl1 Vac14 Vamp8 Vcf1 Vps72 Wbp1 Zdhhc4 Zfp619
